Gene set: CPOX
Species: Homo sapiens
Database: Harmonizome dataset CM4AI KOLF21J CRISPRi Gene Perturbation Atlas
Description: coproporphyrinogen oxidase. The protein encoded by this gene is the sixth enzyme of the heme biosynthetic pathway. The encoded enzyme is soluble and found in the intermembrane space of mitochondria. This enzyme catalyzes the stepwise oxidative decarboxylation of coproporphyrinogen III to protoporphyrinogen IX, a precursor of heme. Defects in this gene are a cause of hereditary coproporphyria (HCP).[provided by RefSeq, Oct 2009] (NCBI Entrez Gene Database, 1371)
Set type: gene perturbation
Association: gene-gene perturbation associations by differential expression of gene A following perturbation of gene B
Measurement: gene expression by RNA-seq

Increased expression (206):
TAS2R43, CATSPERZ, ST6GALNAC1, C1QL3, SULT1A4, WFDC6, GRAPL, TRIM50, OR7D2, APOL1, CLDN34, MSX1, GH1, CD8B2, IL12A, SPMAP2L, ANGPTL3, JUND, LAX1, SSTR5, NYAP2, CD274, FABP1, DMRTC1B, HAVCR2,
TKTL1, CCL5, PCDHGB3, SSTR1, MYOM3, TAS2R8, MFAP5, MAS1, MYL4, GRP, RNF133, MUC22, RNASE6, LGI1, CX3CR1, OR51L1, LCN12, ZNF556, C3orf22, ADAMTSL5, ADGB, SP7, CPLX3, TAL2, CCDC83,
NRN1, OR4N2, ODAPH, TMEM273, CCDC198, LINS1, CAPN9, TRPC7, STMN4, TAF9B, GSTT4, CFAP299, CATSPERH, SPATA31H1, CIMIP4, PNMA6F, DPEP2NB, REELD1, PRRT1B, CIMAP1D, TRIM31, ADRB3, TLR4, IL5, C1orf162,
MSX2, RHEX, VSX2, NXPE4, DMP1, ADGRG1, APOBEC4, SAG, ASB5, SPATA25, GPR37L1, GATA1, DLK1, FGFBP2, OR2D3, TMEM276-ZFTRAF1, PCDHGA12, OR52N4, CYP1A1, CYP1A2, GLOD5, CXCR2, TNR, NXNL1, CCL24,
ITGAX, LRRC46, PALMD, SPTBN5, PCDHGB5, BLID, ESAM, KRT15, PTF1A, HAVCR1, OR52N1, GJC2, SERPINB7, NMBR, LGALS12, QRFP, TCAP, SLC6A20, PRSS38, ITGB2, TBX1, ZNF80, IL40, EVPLL, APOC4,
PRSS55, PODN, FZD1, IFITM10, CLCNKB, ACKR3, EPO, VTCN1, SPDYE2B, OR56B1, SPNS3, MIIP, FCAR, ASCL5, PITX3, GALP, ARL14, WFDC11, CCDC166, CD3D, AKR1D1, PSMD3, SVOP, HGD, TMEM176B,
BTN3A1, MED27, MAL2, STAG2, SMARCA1, RPL9, DDIT3, PHIP, AASDHPPT, ERMN, H6PD, SARS2, TDRD12, KIAA1328, ALS2CL, ATP10B, RBM19, FOSB, GMNC, UQCRB, SEC22A, IGDCC3, PIGS, SULF2, TEC,
LIMK2, BBC3, ARHGEF39, LRP3, SERPINE2, RPL3, RPL6, FHIT, ZNF581, TBCEL, RANBP3, RPL18, VEGFA, COX7A2L, TOE1, ZNF496, FHIP2A, ZNF275, TOMM6, MLLT6, LMO7, DNAJB4, TRMO, PRRT1, VCX,
NOTCH4, UNC5CL, SH2B3, TPT1, ACTR1A, TMEM102

Decreased expression (119):
- HCLS1 (hematopoietic cell-specific Lyn substrate 1)
- PDZRN4 (PDZ domain containing ring finger 4)
- BSDC1 (BSD domain containing 1)
- CELA2B (chymotrypsin like elastase 2B)
- MEOX2 (mesenchyme homeobox 2)
- ZNF534 (zinc finger protein 534)
- BICC1 (BicC family RNA binding protein 1)
- KIF12 (kinesin family member 12)
- DNAH8 (dynein axonemal heavy chain 8)
- CPOX (coproporphyrinogen oxidase)
- MUC20 (mucin 20, cell surface associated)
- MAGEB17 (MAGE family member B17)
- FAM209A (family with sequence similarity 209 member A)
- TCEAL8 (transcription elongation factor A like 8)
- KLB (klotho beta)
- C8orf74 (chromosome 8 open reading frame 74)
- CES4A (carboxylesterase 4A)
- RAB36 (RAB36, member RAS oncogene family)
- GDF7 (growth differentiation factor 7)
- SLC22A25 (solute carrier family 22 member 25)
- GDA (guanine deaminase)
- OR52H1 (olfactory receptor family 52 subfamily H member 1)
- FAM24B (family with sequence similarity 24 member B)
- CEP295NL (CEP295 N-terminal like)
- NFAM1 (NFAT activating protein with ITAM motif 1)
- ARSB (arylsulfatase B)
- LY6L (lymphocyte antigen 6 family member L)
- HRCT1 (histidine rich carboxyl terminus 1)
- FANK1 (fibronectin type III and ankyrin repeat domains 1)
- IDI2 (isopentenyl-diphosphate delta isomerase 2)
- TMPPE (transmembrane protein with metallophosphoesterase domain)
- EFCC1 (EF-hand and coiled-coil domain containing 1)
- OPTC (opticin)
- PRH2 (proline rich protein HaeIII subfamily 2)
- SLC25A34 (solute carrier family 25 member 34)
- ITGAM (integrin subunit alpha M)
- AMY2B (amylase alpha 2B)
- KSR1 (kinase suppressor of ras 1)
- SPRED3 (sprouty related EVH1 domain containing 3)
- LOC124904542 (uncharacterized LOC124904542)
- STS (steroid sulfatase)
- ID3 (inhibitor of DNA binding 3)
- SMIM13 (small integral membrane protein 13)
- FNDC4 (fibronectin type III domain containing 4)
- SLC26A7 (solute carrier family 26 member 7)
- ASB16 (ankyrin repeat and SOCS box containing 16)
- PPRC1 (PPARG related coactivator 1)
- COX16 (cytochrome c oxidase assembly factor COX16)
- DDR2 (discoidin domain receptor tyrosine kinase 2)
- PANK4 (pantothenate kinase 4 (inactive))
- ZBTB33 (zinc finger and BTB domain containing 33)
- MFNG (MFNG O-fucosylpeptide 3-beta-N-acetylglucosaminyltransferase)
- PRDM14 (PR/SET domain 14)
- HDAC7 (histone deacetylase 7)
- AZI2 (5-azacytidine induced 2)
- PTGES3 (prostaglandin E synthase 3)
- E2F8 (E2F transcription factor 8)
- XIRP2 (xin actin binding repeat containing 2)
- GABRB2 (gamma-aminobutyric acid type A receptor subunit beta2)
- INTS4 (integrator complex subunit 4)
- FAM47E (family with sequence similarity 47 member E)
- AATF (apoptosis antagonizing transcription factor)
- GET3 (guided entry of tail-anchored proteins factor 3, ATPase)
- FAH (fumarylacetoacetate hydrolase)
- PARVB (parvin beta)
- PHLDA3 (pleckstrin homology like domain family A member 3)
- SPRYD7 (SPRY domain containing 7)
- GABRB1 (gamma-aminobutyric acid type A receptor subunit beta1)
- MXRA8 (matrix remodeling associated 8)
- SPACDR (sperm acrosome developmental regulator)
- ZKSCAN5 (zinc finger with KRAB and SCAN domains 5)
- ING2 (inhibitor of growth family member 2)
- EML2 (EMAP like 2)
- SLCO2A1 (solute carrier organic anion transporter family member 2A1)
- ART4 (ADP-ribosyltransferase 4 (inactive) (Dombrock blood group))
- EID2B (EP300 interacting inhibitor of differentiation 2B)
- ABHD17C (abhydrolase domain containing 17C, depalmitoylase)
- BTBD6 (BTB domain containing 6)
- ADGRD1 (adhesion G protein-coupled receptor D1)
- UBE2I (ubiquitin conjugating enzyme E2 I)
- ST6GALNAC4 (ST6 N-acetylgalactosaminide alpha-2,6-sialyltransferase 4)
- TIAM2 (TIAM Rac1 associated GEF 2)
- GPC5 (glypican 5)
- BRINP2 (BMP/retinoic acid inducible neural specific 2)
- CYS1 (cystin 1)
- UPK1B (uroplakin 1B)
- MYH3 (myosin heavy chain 3)
- PRTN3 (proteinase 3)
- CNTFR (ciliary neurotrophic factor receptor)
- CACNA1I (calcium voltage-gated channel subunit alpha1 I)
- PLEKHD1 (pleckstrin homology and coiled-coil domain containing D1)
- ATP6V0E1 (ATPase H+ transporting V0 subunit e1)
- ACTL8 (actin like 8)
- CD74 (CD74 molecule)
- SHISAL2B (shisa like 2B)
- LY6E (lymphocyte antigen 6 family member E)
- ZNF486 (zinc finger protein 486)
- RWDD3 (RWD domain containing 3)
- LRRC37A2 (leucine rich repeat containing 37 member A2)
- HTR7 (5-hydroxytryptamine receptor 7)
- CYLD (CYLD lysine 63 deubiquitinase)
- AADAT (aminoadipate aminotransferase)
- CEP170B (centrosomal protein 170B)
- H4C2 (H4 clustered histone 2)
- MATCAP2 (microtubule associated tyrosine carboxypeptidase 2)
- CCDC63 (coiled-coil domain containing 63)
- HMGB1 (high mobility group box 1)
- LRRC37A3 (leucine rich repeat containing 37 member A3)
- DLAT (dihydrolipoamide S-acetyltransferase)
- STRADB (STE20 related adaptor beta)
- CENPT (centromere protein T)
- SMN2 (survival of motor neuron 2, centromeric)
- RCOR2 (REST corepressor 2)
- LCLAT1 (lysocardiolipin acyltransferase 1)
- FAM151B (family with sequence similarity 151 member B)
- TESC (tescalcin)
- JARID2 (jumonji and AT-rich interaction domain containing 2)
- SCIMP (SLP adaptor and CSK interacting membrane protein)
- GRM1 (glutamate metabotropic receptor 1)
